CPC014 HA1E 6H-stk249718-10.0
Homo sapiens, Enrichr library LINCS L1000 Chem Pert

Set type: genes differentially expressed after treatment with a drug or compound
Resource: https://clue.io/

Up-regulated or higher (70):
- MLF1 (myeloid leukemia factor 1)
- ADAMTS7 (ADAM metallopeptidase with thrombospondin type 1 motif 7)
- ITCH (itchy E3 ubiquitin protein ligase)
- ADCY2 (adenylate cyclase 2)
- LAMC3 (laminin subunit gamma 3)
- NPC1 (NPC intracellular cholesterol transporter 1)
- ANO2 (anoctamin 2)
- PSMB5 (proteasome 20S subunit beta 5)
- NREP (neuronal regeneration related protein)
- ARHGAP35 (Rho GTPase activating protein 35)
- NCR3 (natural cytotoxicity triggering receptor 3)
- ALDH18A1 (aldehyde dehydrogenase 18 family member A1)
- FOXC2 (forkhead box C2)
- HNF4G (hepatocyte nuclear factor 4 gamma)
- BSPRY (B-box and SPRY domain containing)
- AAK1 (AP2 associated kinase 1)
- HNRNPA3 (heterogeneous nuclear ribonucleoprotein A3)
- KERA (keratocan)
- GOLGB1 (golgin B1)
- EN1 (engrailed homeobox 1)
- PHGDH (phosphoglycerate dehydrogenase)
- APOE (apolipoprotein E)
- CORO1A (coronin 1A)
- CCDC59 (coiled-coil domain containing 59)
- GABBR2 (gamma-aminobutyric acid type B receptor subunit 2)
- CHMP6 (charged multivesicular body protein 6)
- CEP72 (centrosomal protein 72)
- ARHGAP33 (Rho GTPase activating protein 33)
- IGHM (immunoglobulin heavy constant mu)
- ZNF586 (zinc finger protein 586)
- DNAJB4 (DnaJ heat shock protein family (Hsp40) member B4)
- C11orf71 (chromosome 11 open reading frame 71)
- PRCP (prolylcarboxypeptidase)
- KXD1 (KxDL motif containing 1)
- NPY (neuropeptide Y)
- TWF2 (twinfilin actin binding protein 2)
- ITGB3 (integrin subunit beta 3)
- CTF1 (cardiotrophin 1)
- ANO1 (anoctamin 1)
- FAIM (Fas apoptotic inhibitory molecule)
- ESYT1 (extended synaptotagmin 1)
- UBQLN2 (ubiquilin 2)
- ACTL8 (actin like 8)
- COPZ2 (coat protein complex I subunit zeta 2)
- C5 (complement C5)
- HEMK1 (HemK methyltransferase 1, mitochondrial release factors N(5)-glutamine)
- LDAH (lipid droplet associated hydrolase)
- HSP90B1 (heat shock protein 90 beta family member 1)
- ISYNA1 (inositol-3-phosphate synthase 1)
- DICER1 (dicer 1, ribonuclease III)
- RFC2 (replication factor C subunit 2)
- FPGS (folylpolyglutamate synthase)
- GLP2R (glucagon like peptide 2 receptor)
- PTK2B (protein tyrosine kinase 2 beta)
- TMEM97 (transmembrane protein 97)
- HSPH1 (heat shock protein family H (Hsp110) member 1)
- URI1 (URI1 prefoldin like chaperone)
- SMYD3 (SET and MYND domain containing 3)
- EPB41L2 (erythrocyte membrane protein band 4.1 like 2)
- AASS (aminoadipate-semialdehyde synthase)
- AP1S2 (adaptor related protein complex 1 subunit sigma 2)
- LHX1 (LIM homeobox 1)
- ANK2 (ankyrin 2)
- ADH5 (alcohol dehydrogenase 5 (class III), chi polypeptide)
- ARL6IP1 (ARL6 interacting reticulophagy regulator 1)
- AURKA (aurora kinase A)
- CYP4F11 (cytochrome P450 family 4 subfamily F member 11)
- CEP104 (centrosomal protein 104)
- MELK (maternal embryonic leucine zipper kinase)
- SLC19A4P (solute carrier family 19 member 4, pseudogene)

Down-regulated or lower (36):
CACNA1I, ADCY9, LRPAP1, DLK2, CLINT1, ABCE1, TSKU, CYP1A2, MYOZ1, IGHM, HTR5A, CLEC1B, ZNF821, CELF2, NRIP1, BAHCC1, AHCYL2, CCL17, DNPH1, CYP2A7, ASF1B, MAPKBP1, GNPDA1, ALDOA, KNOP1,
AKR1C1, DPY19L2P2, API5, AXIN1, CPS1, MVB12B, OR10J1, IDUA, FRZB, AOX1, PREPL
